Organism: Homo sapiens
Source: Harmonizome dataset LINCS L1000 CMAP Signatures of Differentially Expressed Genes for Small Molecules
Set type: small molecule perturbation
Association: gene-small molecule associations by differential expression of gene following small molecule perturbation
Measurement: gene expression by L1000 assay

Increased expression (81):
PDK4, GALNT7, LMO3, LPXN, HEY1, HLA-C, LYN, IER3, LAMP3, SCPEP1, NTS, PHLDA2, RAB25, TFF1, CLNS1A, EMP1, PRAME, KRT15, FOXF1, ESRP1, CAST, PLBD1, CD9, ECHDC2, DSTN,
CXCL14, GPNMB, SFN, QSOX1, MGP, NAV3, NQO1, HOOK2, GCLC, YWHAZ, VAMP3, MYO6, LDHB, TUSC3, GOLGA8H, GM2A, PER2, MAOA, OLFM4, HLA-B, TSPO, TPBG, SPINT2, RFX5, CSRP2,
HTATIP2, CXCL8, CTSS, TFF3, SESN1, ALG8, PLAUR, CES1, TPD52, KRT6B, ENPP2, H4C3, KLF4, LEF1, EGR1, GADD45A, ZSCAN18, CTSZ, WIF1, CDH1, THBS1, SCD5, 1060P11.3, GSN, FOLH1,
PRR7, POSTN, MMP12, GSTP1, SFRP1, MDFIC

Decreased expression (75):
- ABCC5 (ATP binding cassette subfamily C member 5)
- ADCY9 (adenylate cyclase 9)
- AMIGO2 (adhesion molecule with Ig like domain 2)
- APEX1 (apurinic/apyrimidinic endodeoxyribonuclease 1)
- ASS1 (argininosuccinate synthase 1)
- CCN3 (cellular communication network factor 3)
- CCNA2 (cyclin A2)
- CDC25B (cell division cycle 25B)
- CLIC5 (CLIC family member 5)
- CLU (clusterin)
- DCK (deoxycytidine kinase)
- DCN (decorin)
- DHRS2 (dehydrogenase/reductase 2)
- DLK1 (delta like non-canonical Notch ligand 1)
- DNAJB1 (DnaJ heat shock protein family (Hsp40) member B1)
- DPYSL2 (dihydropyrimidinase like 2)
- EAPP (E2F associated phosphoprotein)
- ERBB2 (erb-b2 receptor tyrosine kinase 2)
- FADS1 (fatty acid desaturase 1)
- FGB (fibrinogen beta chain)
- FGFR2 (fibroblast growth factor receptor 2)
- FGG (fibrinogen gamma chain)
- GAS1 (growth arrest specific 1)
- GLRX (glutaredoxin)
- HMGCS1 (3-hydroxy-3-methylglutaryl-CoA synthase 1)
- HSD17B11 (hydroxysteroid 17-beta dehydrogenase 11)
- HSPA8 (heat shock protein family A (Hsp70) member 8)
- IDI1 (isopentenyl-diphosphate delta isomerase 1)
- IGFBP6 (insulin like growth factor binding protein 6)
- IGKV1-5 (immunoglobulin kappa variable 1-5)
- IL32 (interleukin 32)
- IQGAP2 (IQ motif containing GTPase activating protein 2)
- JCHAIN (joining chain of multimeric IgA and IgM)
- KHDRBS3 (KH RNA binding domain containing, signal transduction associated 3)
- L1CAM (L1 cell adhesion molecule)
- LAMA3 (laminin subunit alpha 3)
- MMP2 (matrix metallopeptidase 2)
- MRPL12 (mitochondrial ribosomal protein L12)
- NDC80 (NDC80 kinetochore complex component)
- NUP62 (nucleoporin 62)
- ORM1 (orosomucoid 1)
- PIP4K2B (phosphatidylinositol-5-phosphate 4-kinase type 2 beta)
- PLXNC1 (plexin C1)
- PNP (purine nucleoside phosphorylase)
- PPP2R3C (protein phosphatase 2 regulatory subunit B''gamma)
- PROM1 (prominin 1)
- PRORP (protein only RNase P catalytic subunit)
- PSMG1 (proteasome assembly chaperone 1)
- RELN (reelin)
- RGS13 (regulator of G protein signaling 13)
- RNASE4 (ribonuclease A family member 4)
- RYR1 (ryanodine receptor 1)
- SCAND1 (SCAN domain containing 1)
- SLC16A1 (solute carrier family 16 member 1)
- SLC38A2 (solute carrier family 38 member 2)
- SLPI (secretory leukocyte peptidase inhibitor)
- SORL1 (sortilin related receptor 1)
- SPTSSA (serine palmitoyltransferase small subunit A)
- SRP54 (signal recognition particle 54)
- STK10 (serine/threonine kinase 10)
- TAGLN (transgelin)
- TBP (TATA-box binding protein)
- TCF4 (transcription factor 4)
- TGFBI (transforming growth factor beta induced)
- TIMM9 (translocase of inner mitochondrial membrane 9)
- TMEM97 (transmembrane protein 97)
- TNFRSF1A (TNF receptor superfamily member 1A)
- TNS3 (tensin 3)
- TOP2A (DNA topoisomerase II alpha)
- TRIM24 (tripartite motif containing 24)
- TSPYL5 (TSPY like 5)
- TXLNA (taxilin alpha)
- USP6NL (USP6 N-terminal like)
- XBP1 (X-box binding protein 1)
- ZFP36L2 (ZFP36 like 2 zinc finger CCCH-type)

Gene set: BRD-K13390322_AT-7519_HEPG2_24_h_3.33_um
